Organism: Homo sapiens
Source: Harmonizome dataset Tahoe Therapeutics Tahoe 100M Perturbation Atlas
Set type: drug perturbation
Association: gene-drug perturbation associations by differential expression of gene following drug perturbation
Measurement: gene expression by RNA-seq

Increased expression (100):
HSP90B1, HSPA5, NDRG1, LOC112694756, MYH9, SPTBN1, RUNX1, DSCAM, ARRDC3, MBNL2, RNF149, P4HA1, UBR2, CALR, ERO1A, H1-0, RNF43, ZMYND8, IFNGR1, EHF, HDLBP, UBC, B4GALT5, ELF3, STK24,
TOP2A, ARGLU1, TXNIP, ST14, ERRFI1, SORBS1, FNDC3A, AFF1, LRCH1, NRIP1, TM9SF2, PDK3, MGAT5, BHLHE40, SREBF2, AHNAK, PKM, CPEB4, GPRC5A, SLC2A1, PCK1, DSPP, OGA, ESYT2, ACTN4,
RPL3, PTBP3, P4HB, YEATS2, PTEN, COG6, CCNL1, DDIT4, GBE1, KLF3, CTNND1, FNIP1, UBR5, FOSL2, ZKSCAN1, PDIA4, FLNB, SRRM2, ABHD2, PACSIN2, APLP2, MBOAT2, RRBP1, NCOR1, PTPRF,
PHC3, PJA2, EIF4G2, TMPRSS4, SEC24D, FAT1, SNTB1, ATP11A, GOLGA4, TSC22D2, BCLAF1, POLR2A, TTC3, SBF2, DNAJC3, CANX, KDM3A, PTPRJ, OGT, PRELID2, SERINC3, HIVEP3, TSC22D1, TPI1, NKD1

Decreased expression (100):
EPSTI1 STAT1 LYZ RIGI SP100 MX1 EIF2AK2 ANXA2 MX2 SYNE2 STS PTMA PARP14 NPSR1 INTS6 RAB7A RNF213 TMC5 HCN1 GCLC ZSWIM6 EXT1 XAF1 TPT1 PERP
GMDS PLSCR2 PLSCR1 AREG PLA2G2A LAMA4 IFIT3 RSAD2 TSHZ2 RABGAP1L LMO7 EGR1 LCN2 TM4SF19 DDX60L MAML2 HSP90AA1 IGFBP3 PMP22 NT5C3A ERBIN CATSPERB ARHGAP26 RPL35A DDX60
NAALADL2 ERN1 KPNB1 FTH1 IFIT2 ACTG1 MAP7 PITPNC1 VMP1 MUC20 N4BP2L2 POF1B CYP3A5 CUX1 PARP9 TNFSF10 GULP1 FHIT NFAT5 SQSTM1 GK RPS6 SLC38A1 NABP1 MAP3K5
HMGB1 ALCAM POU2F2 LPP YWHAB IFIH1 ITGA2 FRMD5 BAIAP2L1 B2M ITGA6 MCL1 SAMHD1 ZC3HAV1 IFI27 LAP3 ZBTB20 ZNFX1 DNAJC15 SLC12A2 ETV6 RPL7L1 UBAP2 EFNA5 STAT3

Gene list: Decitabine_COLO 205
Decitabine perturbation in COLO 205 cell line (Tahoe Therapeutics)
